Organism: Homo sapiens
Source: Enrichr library LINCS L1000 Chem Pert Consensus Sigs
Set type: genes differentially expressed after treatment with a drug or compound
Resource: https://maayanlab.cloud/sigcom-lincs/#/Download

Up-regulated or higher (249):
A2M, ABCC4, ABL1, ABLIM1, ADAM8, ADGRE5, ADGRG2, AK1, ALOX15B, ALOX5AP, AMIGO2, AMPD3, APOD, ARHGDIB, ARID1A, ATP1A1, AUTS2, BCL11B, BCL2A1, BIRC3, BPI, C1QA, C1QB, C1R, C1RL,
C1S, C3, C5AR1, C7, CAMP, CANT1, CCL18, CCL19, CCL20, CD27, CD34, CD37, CD3D, CD52, CD9, CEACAM8, CENPB, CHI3L1, CHI3L2, CHIT1, CLEC5A, CLEC7A, COBL, COL16A1, COL4A3,
CORO1A, COTL1, CRISP2, CRISP3, CRLF1, CSRP1, CST7, CSTA, CXCL13, DDX3Y, DEFA4, DEGS1, DKK1, DLK1, DMBT1, DNAJB1, DNASE2B, DRC9, E2F2, ECT2, EDF1, EFHD2, EFNB2, EGR1, EGR2,
EHF, ENAH, F5, FBXO21, FCN1, FEN1, FNBP1, FOSB, FOXF1, FPGS, FPR1, FRMD4B, FXR1, GAS1, GATA6, GGT1, GNA11, GNAS, GPATCH8, GPR171, GSPT1, HEATR1, HK3, HMG20B, HOPX,
IFITM2, IFITM3, IKBKE, IL1A, IL1RN, IL2RG, IL32, ITGAM, ITGB2, ITK, ITM2A, ITPKB, JAM3, JMJD6, JUND, KAZN, KCNE4, KCNJ15, KDM5D, KIF20A, KLF2, KRT1, KRT14, KRT17, LAMP3,
LGALS3BP, LIMCH1, LPAR1, LST1, LTB, LTF, MAGEA4, MAOB, MAP7, MAPT, MECOM, MEIS2, MEX3D, MFAP1, MID1IP1, MMP12, MMP19, MMP7, MMP9, MREG, MRPL34, MRPS16, MXRA7, MYO6, NACC2,
NCF2, NCK1, NDUFA3, NFATC3, NKX3-1, NPY, NR1H2, NUP62, NVL, ODAM, OLFM1, OLR1, P2RY13, PAF1, PAPSS2, PBX1, PDGFC, PEG3, PIP4K2B, PKP1, PLA1A, PLK1, PLOD1, PLPP2, PPBP,
PPP1R3C, PRPF4, PTGDS, PTGS2, PTP4A2, PTPN13, RABGAP1L, RAC2, RBP1, RFTN1, RNASE1, RNF19B, RPRD2, RPS6KA2, RRP8, S100A12, SAFB2, SCAMP4, SCEL, SCML1, SCRG1, SELL, SERPINA1, SERPINA3, SERPINA5,
SFTPA2, SFTPD, SH3BP4, SHTN1, SLC22A3, SLC24A3, SLC39A8, SMAD1, SOCS1, SPACA9, SPAG5, SPINK2, SPP1, ST3GAL1, STXBP2, SYNJ2, TACC3, TACSTD2, TAF15, TBC1D16, TBL1X, TCIM, TCN1, TESC, TFRC,
TGM2, TLR4, TM9SF3, TMEM258, TMEM45A, TNC, TNFAIP3, TNIK, TREM1, TTC3, TYROBP, UBQLN2, UQCR11, VCAM1, VKORC1, VSIG4, VSTM4, WFDC1, WWTR1, ZBED1, ZBTB16, ZBTB20, ZDHHC6, ZNF580

Down-regulated or lower (246):
AAMDC, ABCB1, ABCG2, ACAA2, ACLY, ACVR1B, ADA, ADAMTS1, ADAMTS5, ADD3, ADH5, AKAP8L, AKR1B1, AKR1B10, AKR1C1, AKR1C2, AKR1C3, AKTIP, ALDH1A1, ANKRD28, ANPEP, AOC1, AREG, ARHGAP12, ARL8B,
ARNT2, ASPH, ATP6V0D1, BACE2, BCAP29, BEX1, BNC2, CASP1, CASP2, CAST, CCNB1, CD200, CD38, CDH17, CDKN2A, CES1, CHMP2B, CHST2, CIB2, CLGN, CLIC4, CLTB, COG5, COQ8A, CORO1C,
CRIP2, CRNN, CRYAB, CSNK1G3, CTNNB1, CYC1, CYCS, DAXX, DDX1, DEPTOR, DNAJC6, DUSP11, EAF2, EDNRB, EIF4A3, EIF5, ELK3, EMCN, EMP1, ENPP4, ESD, ETFA, F2RL1, FABP1, FAM3C,
FAR2, FBXL12, FGB, FGF13, FHL1, FKBP1B, GABRE, GALNT14, GCLC, GNAI3, GPA33, GPD1L, GPM6A, GPM6B, GPN1, HDAC9, HEPH, HIBCH, HOXB2, HS2ST1, HSBP1, HSP90AA1, ID1, IFI35, INA,
IRF7, ISG20, JCHAIN, JMJD1C, KCTD14, KRT20, KRT81, LACTB2, LAPTM4B, LGALS4, LOXL1, LRRC40, MAN2C1, MAP1LC3B, MAP4K3, MARCKS, MCM6, MCTP1, MDFIC, ME2, MFAP5, MPO, MUC2, NAMPT, NBPF10,
NCAM1, NETO2, NEU1, NID2, NMB, NNT, NR3C1, NRCAM, NREP, NRIP1, NTS, OAT, OLFM4, OPN3, PAK1, PAX8, PBX3, PDCD4, PDGFD, PDGFRL, PEA15, PELI1, PELI2, PEX11A, PEX2,
PHYH, PITRM1, PKIG, PLAGL1, PLAU, PLCG2, PLSCR1, POLG2, PPL, PPP2R5E, PRKRA, PROM1, PRSS3, PSMA1, PSMD14, PSME4, PTBP2, PTGER3, PTS, PUF60, RAB11FIP1, RARRES1, RBKS, RCAN2, REG1A,
RFX5, RGS2, RHEB, RND3, RRAS2, RTN4, S100A10, SALL1, SCUBE2, SDC2, SDHD, SEMA4C, SERPINI1, SH3YL1, SI, SIK3, SLC2A10, SLC3A1, SLC50A1, SLC5A6, SMC6, SNX11, SOX17, SP3, SPAG9,
SPART, SPATS2L, SPOP, STARD7, STAU2, STMN2, STX1A, STXBP3, SWAP70, TFF1, TFF3, TIMM22, TM4SF20, TMED5, TMEM126B, TMEM131, TMOD1, TNFRSF21, TP53I3, TPD52, TPD52L2, TRAPPC3, TRH, TSPAN3, TSPAN7,
TUBB6, TXNDC9, TXNIP, TXNL4B, UBE2A, UBE2E3, UBR5, UCHL1, UGP2, UVRAG, VAMP8, VAPB, WASF3, WASHC4, XK, XYLT1, ZEB1, ZFP36L2, ZIC1, ZNF423, ZW10

Gene list: Gallamine
